LJP007 HCC515 24H-dasatinib-10
Homo sapiens, Enrichr library LINCS L1000 Chem Pert

Set type: genes differentially expressed after treatment with a drug or compound
Resource: https://clue.io/

Up-regulated or higher (71):
- TRAK2 (trafficking kinesin protein 2)
- FOLH1 (folate hydrolase 1)
- MAPT (microtubule associated protein tau)
- EPHX1 (epoxide hydrolase 1)
- LOX (lysyl oxidase)
- XIST (X inactive specific transcript)
- GUCY1A1 (guanylate cyclase 1 soluble subunit alpha 1)
- ZMYM2 (zinc finger MYM-type containing 2)
- SNHG32 (small nucleolar RNA host gene 32)
- CX3CR1 (C-X3-C motif chemokine receptor 1)
- CLDN10 (claudin 10)
- CP (ceruloplasmin)
- COQ8A (coenzyme Q8A)
- INSM1 (INSM transcriptional repressor 1)
- CST1 (cystatin SN)
- USP34 (ubiquitin specific peptidase 34)
- PXDN (peroxidasin)
- FXYD2 (FXYD domain containing ion transport regulator 2)
- CLGN (calmegin)
- CA12 (carbonic anhydrase 12)
- MYCN (MYCN proto-oncogene, bHLH transcription factor)
- TOX3 (TOX high mobility group box family member 3)
- DMAC2L (distal membrane arm assembly component 2 like)
- TCTN1 (tectonic family member 1)
- BHLHE41 (basic helix-loop-helix family member e41)
- ZNF91 (zinc finger protein 91)
- CCPG1 (cell cycle progression 1)
- ASS1 (argininosuccinate synthase 1)
- SCG2 (secretogranin II)
- BAD (BCL2 associated agonist of cell death)
- ASMTL (acetylserotonin O-methyltransferase like)
- STC2 (stanniocalcin 2)
- CTSD (cathepsin D)
- DNAJC12 (DnaJ heat shock protein family (Hsp40) member C12)
- NUPR1 (nuclear protein 1, transcriptional regulator)
- MYH10 (myosin heavy chain 10)
- SPOCK2 (SPARC (osteonectin), cwcv and kazal like domains proteoglycan 2)
- NEAT1 (nuclear paraspeckle assembly transcript 1)
- PYCR1 (pyrroline-5-carboxylate reductase 1)
- CDH6 (cadherin 6)
- RHOBTB3 (Rho related BTB domain containing 3)
- TMEM47 (transmembrane protein 47)
- DLK1 (delta like non-canonical Notch ligand 1)
- CHGB (chromogranin B)
- ASNS (asparagine synthetase (glutamine-hydrolyzing))
- CPD (carboxypeptidase D)
- MARCHF6 (membrane associated ring-CH-type finger 6)
- TNFAIP2 (TNF alpha induced protein 2)
- LCN2 (lipocalin 2)
- LAPTM4B (lysosomal protein transmembrane 4 beta)
- EVI2A (ecotropic viral integration site 2A)
- ZNF83 (zinc finger protein 83)
- PSAT1 (phosphoserine aminotransferase 1)
- PLEKHB1 (pleckstrin homology domain containing B1)
- PDZK1IP1 (PDZK1 interacting protein 1)
- FOLR1 (folate receptor alpha)
- MUC1 (mucin 1, cell surface associated)
- PEG3 (paternally expressed 3)
- DDC (dopa decarboxylase)
- ADD3 (adducin 3)
- KCNJ16 (potassium inwardly rectifying channel subfamily J member 16)
- CFB (complement factor B)
- SLC4A4 (solute carrier family 4 member 4)
- TARS1 (threonyl-tRNA synthetase 1)
- PRUNE2 (prune homolog 2 with BCH domain)
- ATP10A (ATPase phospholipid transporting 10A (putative))
- PHGDH (phosphoglycerate dehydrogenase)
- AMACR (alpha-methylacyl-CoA racemase)
- CXCL5 (C-X-C motif chemokine ligand 5)
- SLC7A11 (solute carrier family 7 member 11)
- LEPROT (leptin receptor overlapping transcript)

Down-regulated or lower (51):
CCN1, EFEMP1, EIF4E, STOM, PROCR, MGP, TAGLN2, SFRP1, GNG12, HSPA8, FOSL1, EMP1, RPS4Y1, HSPD1, ITGA6, EMP3, SPRY2, POLE2, PNP, TCL1A, SFN, KDM5D, RND3, DUSP4, DDX3Y,
ANXA3, PMP22, GPRC5A, CHIC2, ME2, ARL4C, CCL2, IGHD, MCL1, MALL, MT1M, CCN2, EPHB2, CD24, IGFBP2, PDLIM4, CCND2, PHLDA2, TYMS, HBEGF, LGALS1, PCNA, EZH2, KRT15, PCLAF,
ALDH1A2
